Organism: Mus musculus
Source: Enrichr library Gene Perturbations from GEO
Set type: genes differentially expressed after knockdown, knockout, mutation or overexpression of the named gene
Resource: http://www.ncbi.nlm.nih.gov/geo/

Up-regulated or higher (254):
4930453N24Rik, Aard, Aars1, Abce1, Abcf2, Abhd17c, Acadm, Acta2, Actl6a, Ahsa1, Akr1b1, Amd2, Aoah, Ap4s1, Apex1, Aqr, Arglu1, Arpc4, Atf5, Atp5mc1, Bcat1, Bcl3, Bop1, Bud31, Bzw1,
Cacybp, Caprin1, Capsl, Ccdc86, Ccne1, Cdc42ep3, Cenpp, Cfdp1, Chac1, Chlsn, Ckb, Cluh, Coa6, Coro1c, Cox11, Ctnnal1, Dbr1, Dcaf13, Dcun1d5, Ddc, Ddx21, Ddx27, Ddx39b, Ddx3x, Ddx3y,
Dnmt3b, Dnmt3l, Dpm2, Dppa3, Dyrk3, Eed, Eef1e1, Eif2s2, Eif2s3y, Eif4a3, Eif4ebp1, Eif6, Elavl1, Elof1, Emc8, Emg1, Enox1, Ephx2, Epop, Eras, Erh, Etf1, Etv2, Exosc1, Fam169b,
Fam25a, Fblim1, Fbxo15, Fermt2, Fubp1, Fus, G3bp2, Gbx2, Gclm, Gdf3, Gemin4, Gid8, Gjb3, Got1, Gpatch4, Gpx1, Grwd1, Gtsf1l, H2az1, Hadhb, Hdac1, Hikeshi, Hspb1, Hspd1, Hspe1,
Imp4, Ina, Inhbb, Ipmk, Irak3, Jam2, Khdc3, Klf3, Klf4, Klf5, Klf9, Krt17, Krt42, Kti12, L1td1, Lefty2, Lpar4, Lrrc15, Lrrc34, Ltv1, Ly6a, Lyar, Magoh, Magohb, Manba,
Marcksl1, Mat2a, Mdh2, Med19, Mfap1b, Mreg, Mrpl20, Mrpl40, Mrps18c, Msc, Msrb2, Mthfd2, Mtmr12, Mup6, Mycbp, Nars1, Nav1, Ncbp2, Nfyc, Nifk, Noc3l, Nqo2, Nsf, Nubp2, Nucleolin,
Nudt4, Nup62, Nup85, Odc1, Ooep, Otx2, Ovca2, Pa2g4, Pcna, Pdcd5, Pdss1, Pes1, Pfn1, Picalm, Pinx1, Pnma2, Pno1, Polr1e, Polr1g, Polr2f, Polr2j, Ppa2, Ppat, Ppcs, Ppid,
Ppp3r1, Pramel12, Prps2, Psat1, Psmd14, Psmg2, Ptma, Rbm19, Rbm45, Rbmxl2, Rhox6, Rhox9, Rpl30, Rpp25, Rragd, Rrp12, Rrp15, Rrp9, Rsl24d1, Tdh, Sf3a3, Spp1, Sirt1, Six1, Slc25a16,
Slc7a5, Smarcad1, Snf8, Snu13, Sod2, Spats1, Spink1, Srm, Srsf2, Stk4, Stmn1, Tbx3, Tcf15, Tcl1, Tenm4, Tex19.1, Thop1, Timm10, Timm8a1, Tma7, Tmem126a, Tmem64, Tomm70a, Trappc13, Trir,
Trmt61a, Trp53, Ttc27, Tuba3a, Tuba3b, Tufm, Tyms-ps, U2surp, Ube2g1, Ubfd1, Ubl3, Ubr5, Urb2, Utp4, Wdr1, Wdr46, Wdr75, Ywhab, Ywhag, Zbtb45, Zfp296, Zfp42, Zfp710, Zfp819, Zfp979,
Zfp985, Znhit3, Znrd2, Znrf2

Down-regulated or lower (346):
Tmem176b Rnf19a Susd4 Cyp2d22 Acsl5 Erdr1x Spcs3 Tecr Sp5 Neurl1a Efna1 Hspg2 Dner Mogat2 Ccn2 Snx21 Dpm3 Acss1 Klk1 Prxl2a Arhgef39 Gabarapl1 Pdlim3 Haghl Ginm1
Maged1 Litaf Fgf8 Nxt2 Gbp2b Ebp Kdelr3 Sypl1 Slc38a5 Defa-rs2 Gpx8 Igfbp2 Dtx3 Tmbim6 Col4a2 Sqle Ddit3 Ccdc107 Fos Xlr4a AF067061 Ano10 F11r Ptdss2 Abhd14b
Gaa Pld3 Akap8l Cst3 Acvr2b Sorl1 Zfyve21 Col5a1 Psme1 Hjurp Fam3a Pja2 Emp1 Pdpn Emp3 Clk3 Rasl11b Igfbp4 Zfc3h1 Vkorc1l1 Ifi27 Sugp2 Ifi27l2a Cercam Plod2
Ech1 Bnip3l Ca11 Glg1 Ppic Sulf1 Cldn3 Cd81 Slc2a3 Mrpl23 Pank4 Dynlt2b S100a13 Pald1 Igfbp3 Polk Cacna1h Antkmt Serpinh1 Slc66a3 Atp1b2 Atraid Ripk4 Got1l1 Marf1
Krt19 B2m Lrp10 Il11ra1 Msmo1 Scd2 Maged2 Ier3 Selenon Ppp4r4 Bgn Nrm Neu1 Rgs17 Gadd45b P4ha2 Plp2 Arrdc4 Prnp Lamp2 Ifi30 Defa-rs10 Wbp2 Txndc5 Hyi
Lgmn Slc31a1 Gpc3 Fads1 Mfge8 Prtg Tap2 Sec61a2 Itpr1 Mmp2 Prc1 Slc8b1 Unc5b Plpp5 Svop Nucb1 Efs Scd1 Atp10a Prrc1 Txnip Fndc10 Hexa Nudt16 Fhl1
Bst2 Tcstv3 Krtcap3 Gstm5 Igf2 Tmem63b Laptm4a Snhg11 Arsa Aldoc Fbln1 Ppme1 Ctsb Anxa2 Slc68a1 Cldn6 Ndrg1 Sun2 Aurka Gad1 St14 Tmem205 Cd63 Hrc Creld1
Prdx4 Stx7 Surf4 Srebf2 Bag3 Slc19a2 Psap Slc25a36 Atp6ap1 Plekha2 Klk8 P4ha1 Chst7 Hp1bp3 Dcaf15 Nrbp2 Gbp2 Lman2l Tmem43 Pcyox1 Tmem9 S100a1 Tmx4 Fhip2a Itgb5
Notch3 Ddit4 Pigp Smdt1 Ercc5 Lamb2 Reep4 Pisd-ps2 Slc2a1 Irf2 Spon2 Lrig3 Oasl2 Mid1 Mapk8 Fkbp9 Adss1 C2 Tnnc1 Atp6v0b Lbr Shfl Prkd2 Lamb3 Cul7
Entpd4 Rabac1 Cln3 Pdzk1 Rab15 Nuak2 Ca4 Syvn1 Pik3ip1 Gbp3 Pdlim4 Man2c1 Dpp7 Spsb1 Agrn Nenf Tbl2 Cyp4f13 Whrn Enpp5 Apoe Ly6g6e Tns4 Guca1a Tgm2
Mcl1 Aip Tram1 Gm2a Cyp51 H1f2 Zer1 Pmp22 Efnb1 St3gal6 Tmprss2 Saraf Araf Retreg1 App Ephx1 Zfas1 Slc12a8 Rnf103 Erp29 Cd274 Rdh11 Rpl22 Tacstd2 Sil1
Cyba Ddrgk1 Usp18 Eno2 Pla2g15 Fam216a Pex39 Ip6k1 Chst1 Slc1a3 Erfe Rhbdf1 Fstl1 Zc3h6 Vars2 Retsat Armcx2 Hibadh Pabir2 Cers2 Bhlhe40 Tmed10 Irs2 Tmem86a Insl6
Dnd1 Tmem50a Lemd2 Igtp Cldn4 Scamp1 Emp2 Nkap Amfr Man2b1 Pgm2 Sdf2 BC023829 Scarf2 Vasn Clu Isg15 Plod3 Ano9 Sccpdh Podxl Stimate Acot1 Slc15a2 Stard4
Nfatc4 T Kcnk1 Rras Hoxc6 Ppp1r3c Fdps Defa31 Fah Spcs1 Gpx3 Slc46a3 Rpn2 Grina AY761185 Cers5 Naxe Pcgf5 Agpat4 Ptk7 Dhrs7

Gene set: Aurka KD mouse GSE23541 sample 1348
Study: GSE23541
